Organism: Homo sapiens
Source: Harmonizome dataset LINCS L1000 CMAP Signatures of Differentially Expressed Genes for Small Molecules
Set type: small molecule perturbation
Association: gene-small molecule associations by differential expression of gene following small molecule perturbation
Measurement: gene expression by L1000 assay

Increased expression (62):
RGS2, OPN3, ST6GAL1, TNFAIP3, IGL, SIK1, PER1, PXN, IL1R2, MCL1, DUSP5, S100A7, DNAJB1, RORA, PDLIM1, DDIT4, VAMP8, PIK3R1, NFKBIA, DEPP1, CASP7, TSC22D3, NEFL, KLF6, VAMP1,
ABLIM1, SERPINE1, HSD11B1, 1060P11.3, RHOB, LPIN1, ACSL1, PRKAG2, CPM, IGKC, RGS1, TCTA, FLG, HLA-E, SOD2, DUSP1, MTSS1, FTH1, SYBU, MYO1B, GCH1, NEFM, FKBP5, CEBPD, ZFP36,
HOXA5, GADD45B, ZBTB16, TFAP2B, KLF2, NELL2, GLRX, GPM6B, SRD5A1, CDKN1A, TIPARP, CHAC1

Decreased expression (55):
- APLP2 (amyloid beta precursor like protein 2)
- AXL (AXL receptor tyrosine kinase)
- BMP2 (bone morphogenetic protein 2)
- CCL2 (C-C motif chemokine ligand 2)
- CD9 (CD9 molecule)
- CEACAM5 (CEA cell adhesion molecule 5)
- CLU (clusterin)
- COLEC12 (collectin subfamily member 12)
- CYBRD1 (cytochrome b reductase 1)
- FGFR3 (fibroblast growth factor receptor 3)
- FOSL1 (FOS like 1, AP-1 transcription factor subunit)
- FOXF1 (forkhead box F1)
- FOXG1 (forkhead box G1)
- GREM1 (gremlin 1, DAN family BMP antagonist)
- H1-0 (H1.0 linker histone)
- HOPX (HOP homeobox)
- HSPA1A (heat shock protein family A (Hsp70) member 1A)
- ID1 (inhibitor of DNA binding 1)
- ID4 (inhibitor of DNA binding 4)
- IER3 (immediate early response 3)
- IGFBP3 (insulin like growth factor binding protein 3)
- IGFBP5 (insulin like growth factor binding protein 5)
- KCNMA1 (potassium calcium-activated channel subfamily M alpha 1)
- KRT4 (keratin 4)
- LIF (LIF interleukin 6 family cytokine)
- LMO4 (LIM domain only 4)
- MAP7 (microtubule associated protein 7)
- MDK (midkine)
- NIBAN1 (niban apoptosis regulator 1)
- NUP85 (nucleoporin 85)
- PACSIN3 (protein kinase C and casein kinase substrate in neurons 3)
- PCP4 (Purkinje cell protein 4)
- PMP22 (peripheral myelin protein 22)
- PNMA2 (PNMA family member 2)
- PPP1R3C (protein phosphatase 1 regulatory subunit 3C)
- PTGS2 (prostaglandin-endoperoxide synthase 2)
- QKI (QKI, KH domain containing RNA binding)
- RAB31 (RAB31, member RAS oncogene family)
- RAP1GAP (RAP1 GTPase activating protein)
- RELB (RELB proto-oncogene, NF-kB subunit)
- RNF43 (ring finger protein 43)
- RUBCNL (rubicon like autophagy enhancer)
- SLC12A2 (solute carrier family 12 member 2)
- SLC27A2 (solute carrier family 27 member 2)
- SLC2A10 (solute carrier family 2 member 10)
- SOX9 (SRY-box transcription factor 9)
- SPARC (secreted protein acidic and cysteine rich)
- SPARCL1 (SPARC like 1)
- TCF4 (transcription factor 4)
- TGFBI (transforming growth factor beta induced)
- TM4SF1 (transmembrane 4 L six family member 1)
- TMEM158 (transmembrane protein 158)
- TNC (tenascin C)
- TPSAB1 (tryptase alpha/beta 1)
- TPSB2 (tryptase beta 2)

Set: BRD-A07000685_HYDROCORTISONE HEMISUCCINATE_A549_24.0_h_10.0_um
